Gene set: CSTF1
Species: Homo sapiens
Database: Harmonizome dataset CM4AI KOLF21J CRISPRi Gene Perturbation Atlas
Description: cleavage stimulation factor, 3' pre-RNA, subunit 1, 50kDa. This gene encodes one of three subunits which combine to form cleavage stimulation factor (CSTF). CSTF is involved in the polyadenylation and 3'end cleavage of pre-mRNAs. Similar to mammalian G protein beta subunits, this protein contains transducin-like repeats. Several transcript variants with different 5' UTR, but encoding the same protein, have been found for this gene. [provided by RefSeq, Jul 2008] (NCBI Entrez Gene Database, 1477)
Set type: gene perturbation
Association: gene-gene perturbation associations by differential expression of gene A following perturbation of gene B
Measurement: gene expression by RNA-seq

Increased expression (336):
SLC5A8, TNFSF13, FBLN7, SLC39A4, GFI1, H2BC10, SLC5A11, C16orf89, TRPV3, TRPV5, ARSI, HAS2, BSX, F7, PTGER3, GNAT2, C1orf146, TUBB8, NFAM1, AP5S1, PCYOX1, TNFRSF6B, ZFP57, CD160, SOX14,
UNC13D, RIMBP2, RASA4B, MYBPC1, VDR, GJB4, PDE7B, PAX7, SLC15A5, LRG1, WDR5B, SHISA7, LCN10, DNAH2, ALDH8A1, SGCG, FGF9, CCDC83, TSHR, SPDEF, DSPP, TRAF1, HIGD1C, CYGB, WFDC13,
EYA4, ADAMTS18, LKAAEAR1, CLEC2L, TLDC2, KRTAP5-9, ZNF324, TTLL2, MROH6, C8orf74, CCDC38, SMURF1, GMNC, LONRF2, NPIPA5, GRIN2C, CHD5, GYS2, PLXNA4, FAM181B, ITIH4, NR4A3, FANCD2OS, CATSPERT, PHF24,
EIF2S3B, GBP6, ROPN1L, ST6GALNAC2, LAT, LTB4R2, DUSP1, TAF9B, TMPRSS4, KCND3, KIFAP3, CNTN6, OR2L13, ASIC1, ASIC4, CCDC198, GPRASP3, SPMIP10, SPATA31H1, SMIM47, IRF2-DT, CIMAP3, NPIPB12, H4C11, H2BC26,
CLEC20A, CPHXL, CFAP299, JHY, CFAP100, FLACC1, TAFA3, ODAD4, NPIPB8, GPR83, ZAR1L, TLE6, TLE2, SVEP1, GDA, PCDHA6, ACTL8, ZNF436, HINT3, HHEX, TBX22, OVGP1, NDRG1, GJA9, ZNF287,
CFAP74, EQTN, CFAP99, BIK, PABPC1L2A, ARHGAP15, SAMD15, RECQL4, CACNG2, CLDN22, PLEKHD1, SEMA3G, HAPLN1, S1PR5, SCRT2, ULBP3, MAPKAP1, RPS6KC1, AXDND1, BBS5, CARD14, NBPF8, SLC14A1, NLRC5, CSTA,
RAD51AP2, FLRT3, EFCAB9, MAMDC4, CD27, CRYBB3, HSD11B1, CXCR4, UBXN10, F10, MYH7B, TMEM253, ACE, NCR3LG1, STAB1, MBOAT4, APOM, PRF1, INSL3, ORM2, ANAPC2, FAM222A, HHAT, GCOM1, UBXN11,
SLC29A4, PSKH2, SFRP5, MAB21L3, RANBP3L, ANKRD20A1, P2RX2, CAGE1, CNGB3, INPP4B, PCDHGA7, LYL1, CDH15, CD53, HSPA1L, IP6K3, C2orf66, ZNF547, FCRLB, SMIM10, MAT1A, GOLGA6C, ABTB1, SERPINI2, SPINK9,
CATIP, HRCT1, ERVV-2, KIF19, SLX1B, ACAN, TMPRSS12, LRRC38, MAPK8IP2, ASAH2, WFDC10B, GPBAR1, GLT6D1, ZNF658, SEC61A1, EVI2A, ANGPTL3, DBX2, IGFBP7, KIF12, CHST1, PRCD, LTB4R, ANPEP, CFD,
SOX30, RP1, CDCP2, DNAH1, CAMK2N2, SLC5A5, ZNF837, PLA2G4E, FCN3, LPAR6, PYY, LAMB3, KCNA7, RUFY4, CNR1, TMEM154, PRSS51, KCNA3, HFE, PCSK1, CARD9, SLC17A3, VTCN1, SLC30A10, ACKR2,
NRBP2, PLGLB1, ACKR3, LTBR, SIK1, KCNH6, ZFYVE19, C15orf61, EXT2, CFAP126, F8, FMC1, GAB1, LRRC14, NAXE, NYAP1, NAT2, OGFR, TCN2, FCF1, TMEM135, C1R, GAB3, EEPD1, PCED1B,
ZIK1, TEFM, OCLN, DPP10, FTCD, THAP10, BIRC6, PARD6B, NAV2, GPC5, PIBF1, PET117, NDUFV1, NEK11, PIMREG, VHL, DCTN2, TMEM192, ZNF362, COX4I1, DNAJC18, TRIM25, DHX57, LYN, GPATCH3,
DCLRE1C, NID1, RANBP17, ACAT1, RPH3AL, AGMO, ADAMTS12, HMOX2, LDHA, HNRNPH2, CHN1, METAP1D, TRPV1, PREB, LMAN2L, XPO6, BAD, PNPLA3, TMEM177, KLF13, RABL2B, KCNIP1, PTPRO, ITGA5, TNRC18,
HHIP, LHFPL4, C1orf115, RAD9A, KLHL36, MCRS1, FAM120C, ANO8, SPATA7, ARFGAP2, TYW1B

Decreased expression (183):
TSC22D4, ADAMTS5, F13A1, PIGA, ZDHHC15, IL15RA, TNFSF13B, FZD4, TRIM61, C3orf49, RHOBTB2, CBLN1, FRS3, CATSPERG, KCNAB3, DACT2, EBF1, PLEKHA7, ADCK5, ADHFE1, ANGPTL4, SYCE3, ZNF343, SLC20A1, TUBB1,
OLFM3, CACYBP, RPH3A, KBTBD6, OSBPL5, VSTM2A, OPRD1, PRSS22, ZBTB47, CNTNAP3B, TMEM80, PKD1L3, PCDHB3, CLC, RBM46, HSD17B1, H2AJ, FAM13C, MMAA, VGLL3, FKBP6, INSL6, KLHL17, CFAP410, OTOG,
PLD6, SVOPL, CFAP65, FMO2, TRAPPC14, FBP2, ERICH5, NPIPB6, RAD9B, DYDC2, KIAA1614, CST6, ZNF600, AQP5, APOBEC3B, JSRP1, GDPD3, IGSF23, NODAL, EME2, SELENOH, CNMD, HSPH1, SERPINF1, EFEMP1,
GLS2, FLVCR2, TBL2, ADIPOR2, NOS1, MIPEP, LDB1, SCG3, DLGAP3, SLC39A3, TSPYL2, NXN, CRBN, POLE2, SND1, VDAC2, PRKCSH, ESCO2, ARHGEF40, CA5B, SUPT7L, DDHD2, GPATCH8, AVIL, DDX60L,
ENPP2, BLOC1S4, BEND5, RAB40B, ABHD12, LSR, LMCD1, DIDO1, SENP2, PRPF40B, PIK3R2, DMPK, ZNF576, RHBDL2, PLGRKT, RANBP6, MRPL15, CLN3, SRCIN1, ARHGAP39, FGFR4, WHRN, VPS37B, MAGEE1, IQCJ,
SMIM10L2A, TC2N, CDK18, TMEM208, PCMTD2, SORD, MGME1, ARHGEF26, COX16, CTBP2, TMEM14A, URB2, MAP3K10, DHX36, BUB1B, ACTR8, ENDOD1, TAF4, SOX2, BSDC1, DDOST, SARNP, SLC35H1, GSAP, MYOZ1,
TECPR1, NPY5R, CAPN3, ZNF316, OGDHL, TDRD7, SEMA3D, KLC3, H2AC21, ATL2, LOC730098, LRP12, CASP3, ARHGAP11A, RTCA, MRPS34, VPS33B, UBE4A, FEZF1, FZD8, CD4, PCSK9, GCC1, MATN4, MNS1,
COG1, GFRA1, RPS25, MGMT, ANKRD42, ADAMTS1, PPID, CTCFL
